Organism: Homo sapiens
Source: Harmonizome dataset LINCS L1000 CMAP CRISPR Knockout Consensus Signatures
Set type: gene perturbation
Association: gene-gene associations by differential expression of gene A following perturbation of gene B
Measurement: gene expression by L1000 assay

Increased expression (249):
HPGD RGCC LTF STK10 MYO1B CRABP2 MAGEA3 ATF3 SLC1A3 SERPINB2 S100A9 DKK1 S100A7 CLEC2B CSTA EMP1 IL13RA2 DYNLL1 DSP MGP KRT14 S100A8 SERPINF1 NUPR1 ALDH1A2
SLC7A7 TRIB3 CHI3L2 CTSK SSX1 LAMP3 SCD5 DUSP2 LCP1 SLC25A46 MOXD1 GEM TMEM45A DUSP5 TPD52L1 PDE4B KRT5 TWIST1 DMD NCK1 HSPB8 TPST2 CTSZ CEL IFT57
ADH5 CCNA2 POSTN SELL TSPYL5 ADCY7 FABP4 HSPA4L KRT19 CD83 S100A2 EMCN NR4A2 SNX10 SERPINA3 CD69 PON3 KYNU GPR183 SPR TSPAN7 LY6D CITED2 SOCS2 SERPINB8
ZEB1 TXN ASS1 STK26 ZFPM2 DCN STC2 FTH1 EGR2 CCL20 PCOLCE PEG10 CYP4B1 CD48 PSAT1 UXT LEF1 RADX MAGEA12 KDM5D EGFL6 PLPP3 MYBPC1 EGR1 GADD45A
ANGPT1 MEOX2 KRT1 PDZD2 CEP15 HOPX CLDND1 ORM1 NFATC3 CALML5 SPON2 COL11A1 FMOD CTSH ID3 SLC26A2 LPXN KLF9 SNX13 FXYD5 TTN IRF8 ASNS SAMSN1 FAM117A
APOD GNA13 TSPAN6 ITGAM ADORA2B USP32P2 ADH1B SPRY1 ATP6V0A4 TNFAIP8 FOXD1 MMP9 HSPA1A ARHGAP45 PTBP3 SOHLH2 MFAP2 TPTE S100A10 UCHL1 EXOC5 COL4A3 CEACAM6 MFHAS1 ATP11B
SLC7A5 FNBP1 SERTAD2 ATP6V1C1 NUSAP1 CLDN8 AEBP1 STAM CNPY3 TUBB2B ZBTB20 PTGER4 H2AC25 CD55 TLK2 ARID5B CHEK1 EZR BHMT2 YME1L1 DMXL1 ANKRD10 PRPF18 PRRX1 C5AR1
STK17A FEZ1 ITPR1 FKBP11 COPS2 H1-2 PGC INAVA TENM3 BEX1 AREG MTPAP PEG3 NIP7 DZIP1 CHST11 MAPK1 HPGDS PGGHG NAMPT USP3 BAG2 CREM LTB SCEL
ALOX5AP PAGE4 SOX11 RNASE1 NAV3 RHOB DCK GUK1 RPS6KB1 HDAC9 AGPAT5 CES3 GYPC PPIC MAGEA4 MTX2 RASGRP1 AIM2 MAGEA11 TASOR2 CYTIP KLF6 COMT AZIN1 TSPO
CD99 KMT2A HTR2B CCL19 SNAPC3 MSL2 GHITM SGCB C1orf56 RCAN1 LY96 RIPOR2 TSPAN5 ARPP19 SERPINA5 MTUS1 AP1S2 FABP7 CHST2 FXR1 JMJD6 RCHY1 CCNB1IP1 DDIT3

Decreased expression (250):
PCNA, NTS, TFF3, CD9, CCNB1, TFF1, PAK1, SMC1A, CPS1, PLAU, G3BP1, NNMT, RNF167, KRT8, MAP7, PLAT, NPY1R, SPOCK1, DLK1, TOX3, SCAND1, TUBA4A, GMDS, RTN2, SLC25A13,
IL1R1, XPNPEP1, IGFBP5, SORL1, CFD, TNFSF13, AGTR1, SKIC8, SERPING1, SLC44A4, FOXF1, CFB, MSLN, PSMB9, RARRES1, ADD3, RGS5, CRIP2, CDKN1C, CXCL9, DPYSL3, JCHAIN, TXNDC9, NPDC1, CDH1,
IFITM1, LYZ, BHLHE41, BUB3, DHRS11, CFH, NSG1, KRT7, RAI2, TRAPPC3, MAN1C1, OLFM4, FTO, WFDC1, GUCY2C, CHGB, KRT18, KRT20, L1CAM, TFPI, NSDHL, DSE, COL4A5, WNT5A, PSMB8,
SST, MBOAT7, FABP1, EIF5A, LRIG1, CXCL14, MAP3K5, TPM2, KCNE4, GCA, MEIS1, KCNK3, TBX3, GALC, TUBA1A, LTBP2, UBR7, CXCL12, ARHGEF40, LRRC17, DKK3, COBL, PCYOX1L, TARDBP, AKT1,
GPX1, TCEAL1, PRSS21, WFS1, TAPBP, ARMCX2, LANCL1, KCTD14, SEZ6L2, KLHL9, C1RL, SLC24A3, MKNK2, MEX3D, HIGD1A, LXN, VPS35, ERLIN2, TMT1A, CEACAM5, PYGB, PKM, RASAL1, NPY, NPTX2,
PSME1, PPBP, APOL1, MCAM, FNTA, INSIG1, HLA-G, GALNT7, PLAAT4, DEPTOR, RRBP1, HSD17B11, ANPEP, FOXJ3, HSD11B1, FBXO21, ELAPOR1, F2RL1, KIF1B, REG1A, RPS6KA1, TOR1A, PLPP2, VCAM1, HGSNAT,
TUFT1, YTHDF1, ASH2L, CDH6, NPAS2, VEGFC, SERINC3, RNASEH2A, OLFML2A, MYLIP, DMBT1, JUP, SLC12A2, RANBP1, DDX10, ACAT2, PIP4K2C, FOXA1, RAB5B, PCP4, NTRK2, ICMT, EIF2S3, TIMP1, CDCP1,
PF4, TP53, PFN1, GALNT1, DACH1, GPD1L, PLCB4, CRIP1, SPINT2, TAP1, ME3, KAZN, APLP1, FASN, KRT23, NFIB, SMARCD2, MORF4L1, CETN2, DNAJC6, PDE1A, C3, ATP7B, OS9, HLA-C,
HNRNPU, SLCO3A1, CASP2, SMAD3, AAMDC, MUC2, COPS7A, NRGN, SLC2A10, LIG1, PLEKHB1, PTBP1, SFXN3, PHF20, CTBP2, ITGB1BP1, SOX9, LTBP4, PSCA, TBXA2R, CDK4, H2AZ2, CIRBP, MCF2L, TXNIP,
SYNE2, LY75, CAMK2N1, TSPAN8, IGF1, CPNE1, PRKACB, HLA-B, SLC25A11, RFNG, TOMM34, STAT1, ARHGAP6, AMACR, SELENOP, AAGAB, TST, TCN1, APOC2, EPS8L1, LGALS4, GCNT1, LIMA1, RAB22A, CDC42BPB

Gene set: PADI3
peptidyl arginine deiminase, type III. This gene encodes a member of the peptidyl arginine deiminase family of enzymes, which catalyze the post-translational deimination of proteins by converting arginine residues into citrullines in the presence of calcium ions. The family members have distinct substrate specificities and tissue-specific expression patterns. The type III enzyme modulates hair structural proteins, such as filaggrin in the hair follicle and trichohyalin in the inner root sheath, during hair follicle formation. Together with the type I enzyme, this enzyme may also play a role in terminal differentiation of the epidermis. This gene exists in a cluster with four other paralogous genes. [provided by RefSeq, Jul 2008] (NCBI Entrez Gene Database, 51702)
Link: https://ncbi.nlm.nih.gov/gene/51702
